Organism: Mus musculus
Source: Enrichr library RNAseq Automatic GEO Signatures Mouse
Set type: genes differentially expressed between conditions of a GEO RNA-seq study

Up-regulated or higher (250):
Gatm, Cd74, Rpl27rt, Tnfrsf12a, S1pr3, Coxfa4l2, Nav3, Gm37201, Pltp, Gm6916, Tmem255b, Rps19bp1, Itga5, Dtx3l, Prkag3, Pak4, Myh7, Csf1, Gadd45g, H2-Eb1, Cyba, Pxdn, Sh2d1b1, Gja1, Phlda1,
Aplnr, Col27a1, H2-Aa, Slc28a2b, Hspg2, Spsb4, Gm8210, Morn4, Vtn, Actb, Plxnd1, Efr3b, Gcnt1, Arrb1, Tuba1b, Prmt2, Rnf122, Crtap, Rnls, Serpinh1, H2-Ab1, Sod3, Vasp, Nppa, Bcl6b,
Ckb, Tmprss13, Rnf213, Myh9, C1qtnf12, Fbn1, Mgl2, Gm12444, Snx15, Gbp9, Slc26a10, P3h1, Timm9, Add3, Trim30a, Nck2, Frmd6, Gm21451, Gm3375, Col15a1, Mid1-ps1, Prkcd, Col6a3, Shb, Cnbd2,
Ndn, Gm10182, Rasgrp4, Pea15a, Tcta, Selenon, Tmem51, Trnp1, Cdpf1, Klhl32, Lgr6, Col3a1, Slc27a3, 2310022B05Rik, Rtkn, Colec11, Sparc, Gm15610, Spta1, Eno1, Slc16a2, Fam131c, Agrn, Hjurp, Dab2,
Lrrc3b, Mov10, Itm2c, St6galnac4, Trp53i11, B3galt2, Clmp, Smim20, Gm6733, Cd209a, Sh3pxd2b, Map1b, Fgf16, Cd44, Gm10709, Kif6, Dcps, Magi3, Retnla, Emp1, 9130008F23Rik, Rcor2, Paqr7, Gm8750, Mpzl1,
Aldh1b1, Gm16867, Trim72, Polr1e, Ccl7, Ifi44, Creb3l1, Ets1, Hsd17b7, Syne2, Gm13410, Tnfrsf10b, Stab1, Diras2, Hcar1, Gm29718, Cobl, Gvin-ps4, Rps6kc1, Tma7-ps, Gpr153, Dok4, Septin11, Rps13-ps1, Larp7-ps,
RP23-385G14.1, Tgfb1, Adcy7, Plxdc1, Vav3, Mad2l1bp, Aldh1a2, Oas2, Kctd12, Fam111a, Hacd4, Pycard, Banp, Samd1, Loxl1, Dapp1, Nppb, Rftn1, Hdac1-ps, Tec, Lpin2, Pcdh12, Nab2, Armc6, Elovl7,
Col5a3, Plekha7, Gm5472, 5730409E04Rik, Adgre1, 6820431F20Rik, Rcan1, Tns3, Pacrg, Lama4, BC002163, Apbb2, Mpeg1, Pcolce, Etl4, Mgat5, Sele, Nrep, Ppm1m, Mogs, Serpinb6b, Pf4, Tubb2a, Pyroxd2, Hemk1,
Gm5575, Gm15459, Pygl, Rps15a-ps2, Nrp1, C1qtnf6, Arvcf, Lbh, Mrc2, Adam12, Enpep, Noc2l, Slc28a2, Vwa1, Sparcl1, Fam43a, Miga1, Dok2, Nrp2, Gm13889, Shroom3, Elk3, Dchs1, Cmtm3, Serpinb9,
Samd9l, Emp2, Eepd1, Ckap4, Akr1b10, 1110065P20Rik, Arhgap18, Bak1, Ccl2, Tmprss4, Alpk1, Stoml1, Nav1, Dynll1, Cavin1, Pgap2, Myo7a, Rps15a-ps8, Lamb1, Gm13841, Mest, Tmtc2, Pcna-ps2, Map1a, Tmem132a

Down-regulated or lower (250):
2010315B03Rik, 2300009A05Rik, 4833420G17Rik, 4930431P19Rik, A530016L24Rik, A930018M24Rik, A930033H14Rik, Aass, Abca1, Abca4, Acot11, Acss3, Adora1, Adra1a, Agfg2, Ahsg, Aldh1l1, Aldob, Alpl, Amd1, Ankrd9, Ano10, Ano5, Aox1, Ap4s1,
Arhgef3, Armc2, Armh4, Atcay, Atg13, Atosa, Atp1a4, Atp6v0c-ps2, Atp7a, AU022252, AW209491, B330016D10Rik, Bcl9l, Bmp6, Btg3, CAAA01180111.1, Capza1, Cbl, Ccbe1, Ccdc157, Ccdc93, Ccrl2, Cd59a, Cdc42bpa, Cdv3,
Cep126, Cep57, Cipc, Clcnkb, Cnst, Coq10b, Cpt1a, Cry2, Csrnp1, Ctsf, Cytl1, D3Ertd751e, Dhtkd1, Dixdc1, Dmd, Dnai7, Dnajb9, Dnttip2, Dusp18, Ehhadh, Ell, Entpd1, Epb41, Ercc5, Fahd1,
Fbxo44, Fgfbp3, Fkbp5, Fnip1, Foxn3, Fry, Fv1, Gabarapl1, Gclc, Gdpd3, Glo1-ps, GM10040, Gm10167, Gm10171, Gm17132, Gm2223, Gm37240, Gm4735, Gm5855, Gm5898, Gm6644, Gm7993, Gm8730, Gm9333, Gm9625,
Golm2, Gramd1b, Gstp2, Gvin5, H2bc21, Hal, Hbegf, Hdac4, Herpud1, Hmga1b, Hmgn2, Hnmt, Hspa8, Ide, Ifi202b, Kcne1, Kcnip3, Kcnj12, Klf10, Klhl33, Limd1, Lin52, Lrrc2, Lrrc52, Lyve1,
Mbd1, Mboat2, Med7, Met, Mettl21e, Mgst1, Mia2, Mmut, Mrpl15, Mrpl48-ps, Ms4a4d, Mt1, Mt2, Myrip, Ndrg4, Ndufa12-ps, Nherf4, Noct, Npr3, Nr1d2, Nxpe4, Olfml2b, Or5m3b, P2ry2, Pcp4,
Pcsk7, Pde7b, Pdp2, Pdxk, Per1, Pfkfb1, Phyhd1, Pi4k2a, Pik3r1, Pla2g12a, Pld1, Plin4, Ccn3, Ppara, Ppargc1a, Prkn, Prrg4, Ptgfr, Pth1r, Pts, Rasl10a, Rbm38, Rfx2, Rhobtb1, Rnps1-ps,
RP23-389K5.5, RP23-74O12.8, Rpl29, Rps13, Rps13-ps2, Rps2-ps10, Rps3a1, Rps6ka5, Rps7-ps3, Sccpdh, Scd1, Scgb1c1, Scn4b, Sema6c, Serinc3, Setdb2, Sf3b1, Sfr1, Sgip1, Sik3, Skil, Slc16a6, Slc22a12, Slc29a2, Slc31a2,
Slc38a3, Slc38a6, Slc44a2, Slk, Sorbs1, Sorcs2, Spata6l, Spock2, Sptbn5, Stk35, Synpo, Syt12, Tacc2, Tbc1d15, Tdg-ps, Tdg-ps2, Tent5b, Thbs2, Thrap3, Tlcd4, Tmc7, Tmco4, Tmem144, Tmem164, Tmem179,
Trp53inp1, Tspyl4, Ttll11, Ucp3, Ugt1a6b, Usp2, Usp54, Wdr31, Wee1, Whrn, Wipf3, Zbed3, Zbtb35, Zc3h12a, Zc3h6, Zfhx2, Zfp268, Zfp429, Zfp612, Zfp697, Zfp982, Zfp984, Zfp991, Zranb1, Zscan20

Set: Extracted Ventricle Mdx Sln GSE144596 1
Study: GSE144596
